BRD-K35638681_-666_HT29_6.0_h_10.0_um
Homo sapiens, Harmonizome dataset LINCS L1000 CMAP Signatures of Differentially Expressed Genes for Small Molecules

Set type: small molecule perturbation
Association: gene-small molecule associations by differential expression of gene following small molecule perturbation
Measurement: gene expression by L1000 assay

Increased expression (35):
- 1060P11.3
- ARFIP2 (ARF interacting protein 2)
- CALM3 (calmodulin 3)
- CALR (calreticulin)
- DDIT4 (DNA damage inducible transcript 4)
- DHCR24 (24-dehydrocholesterol reductase)
- DNAJB9 (DnaJ heat shock protein family (Hsp40) member B9)
- GFPT1 (glutamine--fructose-6-phosphate transaminase 1)
- GLRX (glutaredoxin)
- HMGCS1 (3-hydroxy-3-methylglutaryl-CoA synthase 1)
- HSP90B1 (heat shock protein 90 beta family member 1)
- IDI1 (isopentenyl-diphosphate delta isomerase 1)
- IER3 (immediate early response 3)
- INSIG1 (insulin induced gene 1)
- KDELR3 (KDEL endoplasmic reticulum protein retention receptor 3)
- LDLR (low density lipoprotein receptor)
- LRRC59 (leucine rich repeat containing 59)
- LSR (lipolysis stimulated lipoprotein receptor)
- MANF (mesencephalic astrocyte derived neurotrophic factor)
- MBNL2 (muscleblind like splicing regulator 2)
- MSMO1 (methylsterol monooxygenase 1)
- NDRG1 (N-myc downstream regulated 1)
- NSDHL (NAD(P) dependent 3-beta-hydroxysteroid dehydrogenase NSDHL)
- NUCB2 (nucleobindin 2)
- PHLDA1 (pleckstrin homology like domain family A member 1)
- PHLDA2 (pleckstrin homology like domain family A member 2)
- PPIB (peptidylprolyl isomerase B)
- RAB25 (RAB25, member RAS oncogene family)
- RABAC1 (Rab acceptor 1)
- SCD (stearoyl-CoA desaturase)
- SDF2L1 (stromal cell derived factor 2 like 1)
- SEC24D (SEC24 homolog D, COPII component)
- SQLE (squalene epoxidase)
- SSR4 (signal sequence receptor subunit 4)
- XBP1 (X-box binding protein 1)

Decreased expression (4):
- PPBP (pro-platelet basic protein)
- RGS2 (regulator of G protein signaling 2)
- RSAD2 (radical S-adenosyl methionine domain containing 2)
- RUNX3 (RUNX family transcription factor 3)
